# KDM2B HSPCs Knockout GSE70728

Organism: Mus musculus
Source: Enrichr library RNA-Seq Disease Gene and Drug Signatures from GEO
Set type: genes differentially expressed between conditions of a GEO RNA-seq study
Resource: http://www.ncbi.nlm.nih.gov/geo/

Up-regulated or higher (499):
Atg12, Fam107b, Gm15500, Cdv3, Ddx21, Hif1a, Rpl3, Esyt1, Xpot, Bnip3, Lyar, Rpl18, Pdap1, Dhx15, Hspa5, Dnmt1, Nt5dc2, Gpx1, Ankrd28, Rpl30, Caprin1, Sdad1, Gart, Tnpo1, Vdac1,
Eif4b, Pdha1, Mdh2, Tagln2, Rps3a3, Atp8b4, Tubb5, Shmt2, Eif3f, Ptp4a2, Rpl13, Rps3a2, Rps11, Gm9531, Ran, Tcp1, Slc7a1, Fkbp1a, Tmed2, Dek, Ak4, Lrp5, Pebp1, Nasp, Myo7a,
Serinc3, Hmgn2, Ddx3x, Npm3, G3bp1, Gatm, Tardbp, Man2a2, Lpl, Smc4, Rpl28, Pfkp, Thrap3, Lhfpl2, Eef1b2, Erp29, Hnrnpu, Lta4h, Rpl17, Epop, Cdk6, Cd24a, Rps13-ps1, Cbx3, Ipo5,
Rpl14, Vat1, Rpl23, Zfp36l2, Ccl9, Tpd52, Nnt, Adam15, Plac8, Rpl7, Dnase2a, Gvin2, Gusb, Uba2, Gm15459, Hk3, Nap1l1, Parp8, Sumo2, Dnaja1, Bri3bp, Hnrnpa2b1, Glipr1, Nucleolin, Ccna2,
Dkc1, Ranbp1, Ppia, Psat1, Rps9, Gm10123, Ms4a3, Sec61a1, Chd9, Hnrnpc, Pgam1, Cct7, Rps4x, Rpl8, Bcat1, Pcdhgc3, H3f3b, Snx5, Clec5a, Hspa9, Rpl34, Ssr2, Mogs, Gcnt1, Mrfap1,
Hnrnpk, Eif1a, Rps23, Hspd1, Idh2, Tpi1, Rps2, Rpl39, Rpl6, Gnl3, Elane, Rps25, Bzw2, Tomm70a, Syncrip, Ptma, Tmsb10, Rpl10, Mcm7, Gng12, Pxn, Hjurp, Abce1, Got2, Rpl7a,
Ifitm3, Canx, Ucp2, Kpna2rt, Eif4a1, Eif4h, Gm5641, Ftl1, Srsf3, Ltbp3, Cyrib, Ugt1a7c, Srsf1, Eeig2, Prtn3, BC005537, Gars1, St14, Rnps1, Eef1g, Bcor, RP23-74O12, Maz, Atp6v0c, Lbr,
Rps26, Cmtm7, Capza1-ps1, Ruvbl2, Rps6, Sh3bgrl3, Smo, Ldha, Cct4, Rpl15, Ahsa1, Parp1, Serbp1, Gm9625, Emilin2, Ccnd2, Rpsa, Rpl10a, Rpl10a-ps1, Cct2, Naca, Gm13841, Hsp90b1, Rpl15-ps3, Rps27a, Btf3,
Nudc, Rpl11, Rpl32, Pdia4, Mthfd1l, Ide, Tubb6, Gcn1, Cyc1, Npm1, Ipo7, Mapkapk2, Rpl36al, Cntnap1, Ssb, Eif4e, Plekha7, Sf3b3, Prc1, Mcm6, Rpn1, Cd93, Lman1, Hells, Larp4,
Ncln, Smc2, Dld, Osbpl8, Srgn, Cad, Ifrd2, Mib1, Ap3s1, Ptbp3, Eif5, Eif2s3x, Eaf1, Hyou1, Igfbp4, Txnrd1, Nup210, Stmn1, Pcbp1, Vars1, Nopchap1, Gm10288, Ssr1, Me2, Mybl2,
Nme2, Eif3l, Knop1, Eef2, Umps, Hspa4, Erh, Lamp1, Gm7536, Noc4l, Rps10, Tuba1b, Atp5mc3, Rps17, Ctsc, Ybx3, Rcc2, Txndc5, Tfdp1, Rplp2, Nop56, Mtus1, Prune2, Rpl19, Rpl23a,
Met, Rpl27a, Smarca5, Cnbp, Strap, Rps18, Rps6ka1, Eif5a, Pdia6, Hmgb2, Sell, Rnf187, Phgdh, Ranbp2, Heatr1, Anp32b, Set, Tmed10, Ddb1, Hdgf, Atp1a1, Pdia3, Wdr43, Sdf2l1, Prkar2a,
Elovl6, Dhx9, Macroh2a1, Tpm3, Mthfd1, Rps16, Eprs1, Cse1l, Gapdh, Cebpa, Myb, Gm8210, Ddost, Rpn2, Colgalt1, Tubb4b, Bub1b, Stip1, Eif3b, Lmnb2, Nsun2, Slc25a5, Adss1, Rpl10-ps3, Dnajc3,
H2az1, Plppr3, Slc25a3, Tyms, Etv6, Git2, Mmp8, Selenon, Gsto1, Eef1a1, Azin1, Anxa3, Ccl6, Cct8, Rpl13a, Chchd2, Mgat5, Fbl, Ssr3, Ppid, Odc1, Ptk7, Top2a, Tfec, Ptges3,
Rpl35a, Nucks1, Rps8, Ctdsp2, Aco2, Dstn, Rnf10, Pa2g4, Mpo, Ctsg, Gm7336, Spn, Rps5, Cdk4, Ywhae, Hsp90ab1, Rpl4, Myc, Mif, Syne3, Gm10275, Hnrnpm, Hsp90aa1, Nucb1, Prdx6,
Mcm5, Rpl18a, Hnrnpf, Mt1, Naa50, Rps19, Rps12-ps3, Atp5f1a, Hmga1, Rps7-ps3, St13, Rack1, Srsf2, Manf, Tomm20, Rpl36, Rpl41, Atf4, Lrrc59, Uck2, Fkbp4, Rps24, Cd14, Ifitm1, Gsr,
Anp32e, Mybbp1a, Il6st, Rplp1, Rcc1, Rpl24, Metap2, Pcbp2, App, Ddx46, Psme3, Rab3gap2, Dnajc2, Plod3, Ybx1, Srm, Kpnb1, Rpl22, Rbbp4, Phb1, Rsl1d1, Eno1b, Atp5f1b, Cbx5, Phb2,
Cct3, Tra2b, Atad2, Clstn1, Isyna1, Plxnb2, Nars1, Ahcy, Rpl21, Ptbp1, Pabpc4, Emb, Larp1, Rpl35, C1qbp, Paics, Hnrnpd, Hnrnpa1, Ssrp1, Mt2, Rpl9, Mcfd2, Cct5, Inppl1, Lamc1,
Rps6-ps4, Lonp1, Calr, Idh3a, Lman2, Hnrnpa3, Eif2s2, Trap1, Nlgn2, Tmed7, Eif4g1, Atp13a3, Plin2, B4galt6, Eif3j2, Lmnb1, Rps21, Srp68, B4galnt1, Rpl38, P4hb, Nin, Eif3c, Rpl28-ps1, Cluh,
Gm8730, Eif3a, Cep85, Fkbp5, Hnrnpab, Nono, Eef1d, Tifab, Nop58, Rps27, Bzw1, Pabpc1, Hnrnpa0, Rbbp7, Pcna-ps2, Impdh2, Sfpq, Rps15, Nolc1, Gstm1, Sae1, Eif4g2, Rps20

Down-regulated or lower (498):
Abca7, Abcc5, AC149090, Acaa1a, Acap1, Ache, Acsl5, Actb, Actg1, Actr3, Adcy6, Adgre1, Adgre5, Adgrg1, Aff4, Aftph, Agpat3, Ahnak, Akap13, Akr1c13, Aldh2, Alox5, Alox5ap, Angpt1, Anpep,
Anxa1, Ap2m1, Apoe, Arap1, Arg1, Arhgap30, Arhgap4, Arhgap45, Arhgdia, Arhgdib, Arhgef1, Arid1a, Arl4c, Arpc1b, Arpc2, Arpc5, Arrb1, Arrb2, Atp13a2, Atp2a3, Atp6v0a1, Atp8a1, B2m, BC100530, Bhlhe40,
Bin2, Birc6, Bmp2k, Btg1, C1qb, C3, C3ar1, C5ar1, Cap1, Capns1, Capza1, Cavin2, Cbl, Ccn3, Ccnd3, Ccr2, Cd164, Cd177, Cd300a, Cd33, Cd34, Cd53, Cd63, Cd74, Cd84,
Cd9, Cdc42, Cdc42se1, Cdh1, Cds2, Ceacam1, Cfp, Chd4, Chil3, Ciita, Cited2, Ckap4, Clec1b, Clec4n, Clic1, Clint1, Cltc, Clu, Cndp2, Cnn2, Col18a1, Coro1a, Coro1b, Cotl1, Cpa3,
Csf1r, Csf2ra, Csf2rb, Csf2rb2, Csf3r, Ctla2a, Ctnnb1, Ctsa, Ctsb, Ctsd, Ctsl, Ctss, Cyba, Cybb, Cyfip2, Cyp11a1, Cyp4f16, Cytip, Dapp1, Ddx17, Derl1, Dgkd, Dhcr24, Dhrs3, Diaph1,
Dmxl2, Dnmt3a, Dock8, Dok2, Dync1h1, Ecm1, Edem1, Ehbp1l1, Ehd1, Ehd3, Emilin1, Enah, Eno1, Ep300, Ep400, Erbin, Erdr1x, Etnk1, F10, F13a1, F2r, F2rl2, Fam20c, Fasn, Fcer1g,
Fcgr2b, Fcgr3, Fdps, Fermt3, Fgr, Flna, Flnb, Fmnl1, Fn1, Fosl2, Fth1, Fuca1, Furin, Fxyd5, Fyb1, Galnt1, Gas7, Gata2, Gltp, Gm10182, Gm10359, Gm12671, GM15662, Gvin3, Gm29216,
Ahcyl, Cstdc4, Gvin4, Gna13, Gnai2, Gnas, Gns, Gp1ba, Gp5, Gp9, Gpnmb, Grina, Grn, Gse1, Gsn, Gvin1, Gzmb, H2-Aa, H2-Ab1, H2-D1, H2-Eb1, H2-K1, H2-T23, Hbb-bt, Hcls1,
Hdc, Hectd1, Herc2, Hipk1, Hk1, Hk2, Hmgb1, Hmgcr, Hmgcs1, Hmox1, Hp, Hspa8, Huwe1, Hvcn1, Ly6a2, Idi1, Ier3, Ifnar1, Ikbke, Il10ra, Il1r2, Il2rg, Il1rl1, Il4ra, Ilk,
Inpp5d, Iqgap1, Irag1, Irs2, Itga2b, Itga6, Itgam, Itgb1, Itgb2, Itgb3, Itm2b, Itsn1, Jak1, Jak2, Jarid2, Kalrn, Kcnk6, Kdm2b, Kidins220, Kmt2d, Laptm5, Lars2, Lasp1, Lat, Lcn2,
Lcp1, Lcp2, Leng8, Lgals3, Lgals3bp, Lgals9, Lgalsl, Lgmn, Lilrb4b, Lilrb4a, Lims1, Lipa, Lrg1, Lrp1, Lsp1, Lss, Ltbp1, Ltf, Ly6c2, Ly6a, Lyst, Lyz2, Macf1, Maf, Man2b1,
Mbnl1, Mcl1, Mef2c, Mfge8, Mfsd2b, Mink1, Mki67, Mmp12, Mmp14, Mmrn1, Mob1b, Mpeg1, Mpl, Mrc1, Msmo1, Msn, mt-Atp6, mt-Co1, mt-Co2, mt-Cytb, mt-Nd1, mt-Nd2, mt-Nd4, mt-Nd5, mt-Nd6,
Mxd1, Myh9, Myl12a, Myl6, Mylk, Myo1f, Myo1g, Myo9b, Nabp1, Napsa, Narf, Nbeal2, Ncf1, Ncf4, Nckap1l, Ncor1, Ndrg1, Ndst1, Nedd4, Nfe2, Nfe2l2, Nfkb1, Nfkbia, Ngp, Nisch,
Noct, Nrgn, Ogt, P2rx1, P2rx4, P2ry1, Padi4, Parvb, Pde5a, Pf4, Pfn1, Pgd, Picalm, Gpi1, Pik3cd, Pirb, Pkm, Pla2g7, Plcg2, Plek, Plekho2, Plscr1, Plxdc2, Plxna1, Plxnd1,
Podxl, Ppbp, Ppp1cb, Prdx1, Prdx5, Prkar1a, Prkar2b, Prkca, Prkcd, Prr13, Prrc2c, Psap, Ptgir, Ptgs1, Ptk2b, Ptpn6, Ptprc, Ptprj, Pttg1ip, Pygl, Rab27b, Rab8b, Rac2, Rap1b, Rasa3,
Rb1, Rbpj, Rgs18, Rnf19b, Rnf213, Rpl29, Rpl34-ps1, Rplp0, Rps13, Rps13-ps2, Rps15a, Rps3a1, Rsrp1, Rsu1, Rtn4, S100a11, S100a4, S100a6, S100a8, S100a9, Saa3, Samd14, Samd9l, Samhd1, Scd2,
Scin, Selenop, Selp, Selplg, Sema4d, Serpina3g, Serpinb1a, Serpinb2, Serpine2, Sgpl1, Sirpa, Sla, Slc14a1, Slc15a3, Slc2a1, Slc2a3, Slc43a2, Slc6a4, Slc6a6, Slco4a1, Smg1, Snap23, Son, Sord, Sorl1,
Spint1, Spp1, Sptan1, Sptbn1, Srrm2, Stab1, Stat3, Stfa1, Stim1, Stxbp2, Stxbp5, Sun2, Svil, Syk, Syne1, Tbxas1, Tcirg1, Tgfb1, Tgfbi, Tgm2, Thbs1, Timp3, Tjp1, Tkt, Tln1,
Tlr2, Tmbim4, Tmbim6, Tmem123, Tmem176b, Tmem40, Tmsb4x, Tns1, Tph1, Tpm4, Treml1, Treml2, Trim12a, Trip12, Trpc6, Trrap, Tsc22d1, Tspan32, Ttyh3, Tuba1a, Txnip, Tyrobp, Ubash3b, Ubb, Ubc,
Ubr4, Unc119, Unc13d, Unc93b1, Vasp, Vcl, Vegfa, Vsir, Vwf, Wdfy1, Wdfy3, Wdfy4, Wdr1, Wdr26, Wipf1, Wls, Xylt1, Ywhah, Ywhaz, Zfand5, Zfp36l1, Zfpm1, Zyx

Study: GSE70728
